# LJP006 HS578T 3H-AZD-5438-3.33

Organism: Homo sapiens
Source: Enrichr library LINCS L1000 Chem Pert
Set type: genes differentially expressed after treatment with a drug or compound
Resource: https://clue.io/

Up-regulated or higher (70):
TBC1D9 HGF CEACAM6 IL1R1 NYNRIN TMEM47 FBLN1 GLG1 ME1 EIF5A DMXL2 STEAP1 MFAP5 ALCAM TNFSF10 ARL3 C1QTNF3 PLAAT3 PAPSS1 MEOX2 NMU LTBP3 ANKRD36B BID XIST
PON2 OSBPL10 AOC1 CXCL5 FKBP14 GNB5 GUCY1A1 SIDT2 BBX SULT1C2 PRDX3 GULP1 CAP2 SPAG4 CFB CP EEF1A2 ASPN BBIP1 WASF1 WFDC2 SEMA3C EPHA3 TTC3 CAV1
CAV2 AIF1 CLIC5 CCL18 LCN2 ADRB2 CYBB SELENOP IGFBP2 HACD2 PLN BCHE FKBP10 CERS6 RGS10 COXFA4L2 SEPTIN10 HP HDGFL3 MAB21L2

Down-regulated or lower (97):
- ABL1 (ABL proto-oncogene 1, non-receptor tyrosine kinase)
- ACVR1B (activin A receptor type 1B)
- ADM (adrenomedullin)
- AHR (aryl hydrocarbon receptor)
- ARID5B (AT-rich interaction domain 5B)
- ARL4C (ARF like GTPase 4C)
- AURKA (aurora kinase A)
- BAG5 (BAG cochaperone 5)
- BAMBI (BMP and activin membrane bound inhibitor)
- BCOR (BCL6 corepressor)
- BEX1 (brain expressed X-linked 1)
- BTG1 (BTG anti-proliferation factor 1)
- CBR3 (carbonyl reductase 3)
- CCNF (cyclin F)
- CDC25A (cell division cycle 25A)
- CDCA4 (cell division cycle associated 4)
- CEBPB (CCAAT enhancer binding protein beta)
- CHIC2 (cysteine rich hydrophobic domain 2)
- DDIT4 (DNA damage inducible transcript 4)
- DLK1 (delta like non-canonical Notch ligand 1)
- DNAJB1 (DnaJ heat shock protein family (Hsp40) member B1)
- DSP (desmoplakin)
- DUSP1 (dual specificity phosphatase 1)
- DUSP5 (dual specificity phosphatase 5)
- DUSP6 (dual specificity phosphatase 6)
- EDN1 (endothelin 1)
- EIF5 (eukaryotic translation initiation factor 5)
- ETS2 (ETS proto-oncogene 2, transcription factor)
- FCGBP (Fc gamma binding protein)
- FOSL1 (FOS like 1, AP-1 transcription factor subunit)
- GABRP (gamma-aminobutyric acid type A receptor subunit pi)
- GARRE1 (granule associated Rac and RHOG effector 1)
- GCLM (glutamate-cysteine ligase modifier subunit)
- GRWD1 (glutamate rich WD repeat containing 1)
- GSPT2 (G1 to S phase transition 2)
- HES1 (hes family bHLH transcription factor 1)
- HMOX1 (heme oxygenase 1)
- HSPA6 (heat shock protein family A (Hsp70) member 6)
- ID1 (inhibitor of DNA binding 1)
- ID2 (inhibitor of DNA binding 2)
- ID3 (inhibitor of DNA binding 3)
- IER2 (immediate early response 2)
- IER3 (immediate early response 3)
- IER5 (immediate early response 5)
- IMP3 (IMP U3 small nucleolar ribonucleoprotein 3)
- INSIG1 (insulin induced gene 1)
- IRS2 (insulin receptor substrate 2)
- ISG20 (interferon stimulated exonuclease gene 20)
- JMJD6 (jumonji domain containing 6, arginine demethylase and lysine hydroxylase)
- JUN (Jun proto-oncogene, AP-1 transcription factor subunit)
- KAZN (kazrin, periplakin interacting protein)
- KDM3A (lysine demethylase 3A)
- KLF6 (KLF transcription factor 6)
- KRT15 (keratin 15)
- KRT5 (keratin 5)
- KRT6B (keratin 6B)
- LDLR (low density lipoprotein receptor)
- LOC388796
- MAFF (MAF bZIP transcription factor F)
- MAT2A (methionine adenosyltransferase 2A)
- MCL1 (MCL1 apoptosis regulator, BCL2 family member)
- MTERF3 (mitochondrial transcription termination factor 3)
- MTSS1 (MTSS I-BAR domain containing 1)
- MYC (MYC proto-oncogene, bHLH transcription factor)
- NFIL3 (nuclear factor, interleukin 3 regulated)
- PHLDA1 (pleckstrin homology like domain family A member 1)
- PLPP3 (phospholipid phosphatase 3)
- PPFIBP2 (PPFIB scaffold protein 2)
- PPP1R15A (protein phosphatase 1 regulatory subunit 15A)
- PROM1 (prominin 1)
- RRS1 (regulator of ribosome synthesis 1)
- SERTAD2 (SERTA domain containing 2)
- SGK1 (serum/glucocorticoid regulated kinase 1)
- SLC2A3 (solute carrier family 2 member 3)
- SMAD1 (SMAD family member 1)
- SMAD3 (SMAD family member 3)
- SMAGP (small cell adhesion glycoprotein)
- SOX4 (SRY-box transcription factor 4)
- SOX9 (SRY-box transcription factor 9)
- SPOCK1 (SPARC (osteonectin), cwcv and kazal like domains proteoglycan 1)
- SPRY2 (sprouty RTK signaling antagonist 2)
- SUV39H1 (SUV39H1 histone lysine methyltransferase)
- TBX3 (T-box transcription factor 3)
- TFAP2A (transcription factor AP-2 alpha)
- TFAP2C (transcription factor AP-2 gamma)
- TGFBR3 (transforming growth factor beta receptor 3)
- TGIF1 (TGFB induced factor homeobox 1)
- TIPARP (TCDD inducible poly(ADP-ribose) polymerase)
- TLR4 (toll like receptor 4)
- TMEM70 (transmembrane protein 70)
- TNFRSF21 (TNF receptor superfamily member 21)
- TOB2 (transducer of ERBB2, 2)
- VEGFA (vascular endothelial growth factor A)
- WEE1 (WEE1 G2 checkpoint kinase)
- XBP1 (X-box binding protein 1)
- ZCCHC2 (zinc finger CCHC-type containing 2)
- ZFP36L2 (ZFP36 like 2 zinc finger CCCH-type)
